# melatonin-3293

Organism: Homo sapiens
Source: Harmonizome dataset CMAP Signatures of Differentially Expressed Genes for Small Molecules
Set type: small molecule perturbation
Association: gene-small molecule associations by differential expression of gene following small molecule perturbation
Measurement: gene expression by microarray

Increased expression (97):
PCDH7, FRMD1, POLR3F, INPP1, PRKACA, ARTN, GLRA1, CD52, C8B, F3, MC2R, RNF31, WDR33, SLC30A3, NPM3, SPHK2, ITGB8, CLCN6, ITM2C, PIP5K1A, CLCN7, RB1, FOSL2, MOGAT2, RUFY3,
RPS2, KANSL1L, PLEKHS1, ZMAT4, NFATC1, FAM174B, PTCRA, TBX5, CACNA1S, GNG3, DNAJC28, ARHGEF17, REM1, GPC1, FCMR, XRCC4, ARC, STK16, ZNF862, RPS4Y1, HSF4, HMOX1, RAD51B, FLRT2, MEAK7,
PURA, FOXN3, ART1, AP2B1, FKBP10, ATP6V1D, ZSCAN18, NDRG2, EIF4G2, TXNL4B, RBM8A, ALOX15, PLTP, CORT, HFE, ELAPOR1, RND1, EZR, DTNA, CXADR, ZNF770, DAAM2, CHRNE, BAZ2A, NR3C1,
SYNE3, CXCR2, AP1S1, BIN1, PRB3, TUBA4B, PICK1, SNN, HOXC8, CWF19L1, TRIM36, CD58, HR, HLA-DPA1, OVOL1, KRT24, OSBPL2, H4C6, ICOS, LRP12, MSMB, PDLIM7

Decreased expression (98):
- WDR76 (WD repeat domain 76)
- MFSD11 (major facilitator superfamily domain containing 11)
- ALPK1 (alpha kinase 1)
- ZNF428 (zinc finger protein 428)
- LCP1 (lymphocyte cytosolic protein 1)
- ZNF652 (zinc finger protein 652)
- VGF (VGF nerve growth factor inducible)
- ZNF160 (zinc finger protein 160)
- ARRB2 (arrestin beta 2)
- CTDP1 (CTD phosphatase 1)
- ZNF721 (zinc finger protein 721)
- PHACTR4 (phosphatase and actin regulator 4)
- TDRD1 (tudor domain containing 1)
- KIF3B (kinesin family member 3B)
- CDK18 (cyclin dependent kinase 18)
- ERCC6 (ERCC excision repair 6, chromatin remodeling factor)
- SGCG (sarcoglycan gamma)
- MICAL1 (microtubule associated monooxygenase, calponin and LIM domain containing 1)
- C8orf44 (chromosome 8 putative open reading frame 44)
- PC (pyruvate carboxylase)
- RASAL1 (RAS protein activator like 1)
- OSGIN1 (oxidative stress induced growth inhibitor 1)
- PLEKHA2 (pleckstrin homology domain containing A2)
- ITGA5 (integrin subunit alpha 5)
- PRRG4 (proline rich and Gla domain 4)
- XRCC2 (X-ray repair cross complementing 2)
- DUSP2 (dual specificity phosphatase 2)
- ACAD10 (acyl-CoA dehydrogenase family member 10)
- DAGLA (diacylglycerol lipase alpha)
- ARMC6 (armadillo repeat containing 6)
- SUN2 (Sad1 and UNC84 domain containing 2)
- FRK (fyn related Src family tyrosine kinase)
- HYI (hydroxypyruvate isomerase (putative))
- DNAAF11 (dynein axonemal assembly factor 11)
- ITGA3 (integrin subunit alpha 3)
- SUZ12P1 (SUZ12 pseudogene 1)
- SCD5 (stearoyl-CoA desaturase 5)
- NT5E (5'-nucleotidase ecto)
- ARHGEF16 (Rho guanine nucleotide exchange factor 16)
- RAB30 (RAB30, member RAS oncogene family)
- NOCT (nocturnin)
- ERCC4 (ERCC excision repair 4, endonuclease catalytic subunit)
- ZIC3 (Zic family zinc finger 3)
- SLC3A1 (solute carrier family 3 member 1)
- TSGA10 (testis specific 10)
- SIDT1 (SID1 transmembrane family member 1)
- GTF2H3 (general transcription factor IIH subunit 3)
- FAM30A (family with sequence similarity 30 member A)
- PLEKHF1 (pleckstrin homology and FYVE domain containing 1)
- SETD1A (SET domain containing 1A, histone lysine methyltransferase)
- TRMT2B (tRNA methyltransferase 2B)
- DMTN (dematin actin binding protein)
- OPA3 (outer mitochondrial membrane lipid metabolism regulator OPA3)
- MYL12A (myosin light chain 12A)
- DIXDC1 (DIX domain containing 1)
- SCAI (suppressor of cancer cell invasion)
- AUTS2 (activator of transcription and developmental regulator AUTS2)
- MBTD1 (mbt domain containing 1)
- AUP1 (AUP1 lipid droplet regulating VLDL assembly factor)
- SETD1B (SET domain containing 1B, histone lysine methyltransferase)
- AFAP1 (actin filament associated protein 1)
- MRPL44 (mitochondrial ribosomal protein L44)
- ZNF606 (zinc finger protein 606)
- ZNF623 (zinc finger protein 623)
- PMCHL1 (pro-melanin concentrating hormone like 1 (pseudogene))
- TLE5 (TLE family member 5, transcriptional modulator)
- MYBBP1A (MYB binding protein 1a)
- RAB3IL1 (RAB3A interacting protein like 1)
- CERS4 (ceramide synthase 4)
- HAUS2 (HAUS augmin like complex subunit 2)
- DENND4C (DENN domain containing 4C)
- CAMK4 (calcium/calmodulin dependent protein kinase IV)
- S100A6 (S100 calcium binding protein A6)
- IFI6 (interferon alpha inducible protein 6)
- LARP6 (La ribonucleoprotein 6, translational regulator)
- OR2F1 (olfactory receptor family 2 subfamily F member 1)
- CIDEB (cell death inducing DFFA like effector b)
- RFNG (RFNG O-fucosylpeptide 3-beta-N-acetylglucosaminyltransferase)
- PRR14L (proline rich 14 like)
- MITF (melanocyte inducing transcription factor)
- MTCP1 (mature T cell proliferation 1)
- SIRT6 (sirtuin 6)
- B3GNT4 (UDP-GlcNAc:betaGal beta-1,3-N-acetylglucosaminyltransferase 4)
- PIK3R2 (phosphoinositide-3-kinase regulatory subunit 2)
- TMEM121 (transmembrane protein 121)
- RPL10L (ribosomal protein L10 like)
- GUSBP3 (GUSB pseudogene 3)
- LZTR1 (leucine zipper like post translational regulator 1)
- CSTA (cystatin A)
- ADAT1 (adenosine deaminase tRNA specific 1)
- TNFSF9 (TNF superfamily member 9)
- BLOC1S1 (biogenesis of lysosomal organelles complex 1 subunit 1)
- FSTL3 (follistatin like 3)
- CCZ1B (CCZ1B vacuolar protein trafficking and biogenesis associated)
- BMERB1 (bMERB domain containing 1)
- HPN (hepsin)
- KDM7A (lysine demethylase 7A)
- SLN (sarcolipin)
